CRCGN010_HEPG2_24H:N13
Homo sapiens, Harmonizome dataset Carcinogenome Chemical Perturbation Carcinogenicity Signatures

cupferron 39.8 um perturbation at 24 h in HEPG2 (Carcinogenome)

Set type: small molecule perturbation
Association: gene-small molecule perturbation associations by differential expression of gene following small molecule perturbation
Measurement: gene expression by L1000 assay

Increased expression (25):
- MAPKAPK5 (MAPK activated protein kinase 5)
- JADE2 (jade family PHD finger 2)
- STIMATE (STIM activating enhancer)
- PPARG (peroxisome proliferator activated receptor gamma)
- HLA-DMA (major histocompatibility complex, class II, DM alpha)
- P4HTM (prolyl 4-hydroxylase, transmembrane)
- PRKCH (protein kinase C eta)
- MAP7 (microtubule associated protein 7)
- HMOX1 (heme oxygenase 1)
- CEBPZ (CCAAT enhancer binding protein zeta)
- CIAO3 (cytosolic iron-sulfur assembly component 3)
- E2F2 (E2F transcription factor 2)
- MAMLD1 (mastermind like domain containing 1)
- CARMIL1 (capping protein regulator and myosin 1 linker 1)
- FOXJ3 (forkhead box J3)
- UBQLN2 (ubiquilin 2)
- BPHL (biphenyl hydrolase like)
- TXNRD1 (thioredoxin reductase 1)
- BIRC2 (baculoviral IAP repeat containing 2)
- TEX10 (testis expressed 10)
- LCN2 (lipocalin 2)
- CASP10 (caspase 10)
- CHN1 (chimerin 1)
- RXYLT1 (ribitol xylosyltransferase 1)
- NMU (neuromedin U)

Decreased expression (24):
- ITFG1 (integrin alpha FG-GAP repeat containing 1)
- CDKN1B (cyclin dependent kinase inhibitor 1B)
- LDHD (lactate dehydrogenase D)
- PEG10 (paternally expressed 10)
- DDIT4 (DNA damage inducible transcript 4)
- IARS2 (isoleucyl-tRNA synthetase 2, mitochondrial)
- CCDC86 (coiled-coil domain containing 86)
- NUP85 (nucleoporin 85)
- TLR4 (toll like receptor 4)
- SLC5A6 (solute carrier family 5 member 6)
- PPOX (protoporphyrinogen oxidase)
- TLE1 (TLE family member 1, transcriptional corepressor)
- CNDP2 (carnosine dipeptidase 2)
- ZDHHC6 (zDHHC palmitoyltransferase 6)
- TSEN2 (tRNA splicing endonuclease subunit 2)
- DNTTIP2 (deoxynucleotidyltransferase terminal interacting protein 2)
- USP6NL (USP6 N-terminal like)
- OXA1L (OXA1L mitochondrial inner membrane insertase)
- MYL9 (myosin light chain 9)
- YME1L1 (YME1 like 1 ATPase)
- SLC7A5 (solute carrier family 7 member 5)
- MRPS7 (mitochondrial ribosomal protein S7)
- NAT9 (N-acetyltransferase 9)
- KCTD2 (potassium channel tetramerization domain containing 2)
